# Ouabain (Octahydrate)_A549

Organism: Homo sapiens
Source: Harmonizome dataset Tahoe Therapeutics Tahoe 100M Perturbation Atlas
Set type: drug perturbation
Association: gene-drug perturbation associations by differential expression of gene following drug perturbation
Measurement: gene expression by RNA-seq

Ouabain (Octahydrate) perturbation in A549 cell line (Tahoe Therapeutics)

Increased expression (100):
- KYNU (kynureninase)
- SMAD3 (SMAD family member 3)
- TM4SF1 (transmembrane 4 L six family member 1)
- DCBLD2 (discoidin, CUB and LCCL domain containing 2)
- HERC4 (HECT and RLD domain containing E3 ubiquitin protein ligase 4)
- TXNRD1 (thioredoxin reductase 1)
- SRGAP1 (SLIT-ROBO Rho GTPase activating protein 1)
- TRIO (trio Rho guanine nucleotide exchange factor)
- ASPH (aspartate beta-hydroxylase)
- GBE1 (1,4-alpha-glucan branching enzyme 1)
- DSCAM (DS cell adhesion molecule)
- FAT1 (FAT atypical cadherin 1)
- MCTP1 (multiple C2 and transmembrane domain containing 1)
- CXCL5 (C-X-C motif chemokine ligand 5)
- SEMA3C (semaphorin 3C)
- HIVEP2 (HIVEP zinc finger 2)
- GLS2 (glutaminase 2)
- MED13 (mediator complex subunit 13)
- BIRC3 (baculoviral IAP repeat containing 3)
- PTK2 (protein tyrosine kinase 2)
- JMJD1C (jumonji domain containing 1C)
- ALCAM (activated leukocyte cell adhesion molecule)
- NF1 (neurofibromin 1)
- MKLN1 (muskelin 1)
- EREG (epiregulin)
- ETS1 (ETS proto-oncogene 1, transcription factor)
- NRIP1 (nuclear receptor interacting protein 1)
- SQSTM1 (sequestosome 1)
- PTGS2 (prostaglandin-endoperoxide synthase 2)
- ASH1L (ASH1 like histone lysine methyltransferase)
- TCF12 (transcription factor 12)
- CRIM1 (cysteine rich transmembrane BMP regulator 1)
- USP9X (ubiquitin specific peptidase 9 X-linked)
- SOD2 (superoxide dismutase 2)
- FNIP1 (folliculin interacting protein 1)
- CDK6 (cyclin dependent kinase 6)
- NEDD4 (NEDD4 E3 ubiquitin protein ligase)
- NIPBL (NIPBL cohesin loading factor)
- SLC35F3 (solute carrier family 35 member F3)
- ECT2 (epithelial cell transforming 2)
- JAK1 (Janus kinase 1)
- TEAD1 (TEA domain transcription factor 1)
- CAMTA1 (calmodulin binding transcription activator 1)
- ZFAND3 (zinc finger AN1-type containing 3)
- HNRNPA2B1 (heterogeneous nuclear ribonucleoprotein A2/B1)
- UBE2E2 (ubiquitin conjugating enzyme E2 E2)
- SETX (senataxin)
- ADAM9 (ADAM metallopeptidase domain 9)
- MAP2K4 (mitogen-activated protein kinase kinase 4)
- PPP6R3 (protein phosphatase 6 regulatory subunit 3)
- SLC4A7 (solute carrier family 4 member 7)
- SAMD4A (sterile alpha motif domain containing 4A)
- KLF6 (KLF transcription factor 6)
- GPHN (gephyrin)
- PLOD2 (procollagen-lysine,2-oxoglutarate 5-dioxygenase 2)
- ASAP1 (ArfGAP with SH3 domain, ankyrin repeat and PH domain 1)
- SMURF2 (SMAD specific E3 ubiquitin protein ligase 2)
- EGFR (epidermal growth factor receptor)
- PPP1R15B (protein phosphatase 1 regulatory subunit 15B)
- DOCK5 (dedicator of cytokinesis 5)
- ARL5B (ARF like GTPase 5B)
- LPP (LIM domain containing preferred translocation partner in lipoma)
- ADGRG6 (adhesion G protein-coupled receptor G6)
- ZC3H11A (zinc finger CCCH-type containing 11A)
- CEP95 (centrosomal protein 95)
- DST (dystonin)
- CXCL8 (C-X-C motif chemokine ligand 8)
- NAV3 (neuron navigator 3)
- CD59 (CD59 molecule (CD59 blood group))
- PRKCA (protein kinase C alpha)
- MED13L (mediator complex subunit 13L)
- IGF2BP2 (insulin like growth factor 2 mRNA binding protein 2)
- RASAL2 (RAS protein activator like 2)
- SMC4 (structural maintenance of chromosomes 4)
- EMSY (EMSY transcriptional repressor, BRCA2 interacting)
- MAP4K3 (mitogen-activated protein kinase kinase kinase kinase 3)
- ANO6 (anoctamin 6)
- FGD6 (FYVE, RhoGEF and PH domain containing 6)
- PICALM (phosphatidylinositol binding clathrin assembly protein)
- TFPI2 (tissue factor pathway inhibitor 2)
- FAF1 (Fas associated factor 1)
- IGF2BP3 (insulin like growth factor 2 mRNA binding protein 3)
- KDM6A (lysine demethylase 6A)
- TRIP12 (thyroid hormone receptor interactor 12)
- USP34 (ubiquitin specific peptidase 34)
- PTPRM (protein tyrosine phosphatase receptor type M)
- PCNX1 (pecanex 1)
- TFPI (tissue factor pathway inhibitor)
- BIRC6 (baculoviral IAP repeat containing 6)
- TRPM7 (transient receptor potential cation channel subfamily M member 7)
- ERBIN (erbb2 interacting protein)
- RBMS3 (RNA binding motif single stranded interacting protein 3)
- IL6ST (interleukin 6 cytokine family signal transducer)
- NEDD4L (NEDD4 like E3 ubiquitin protein ligase)
- KCNMA1 (potassium calcium-activated channel subfamily M alpha 1)
- FRMD6 (FERM domain containing 6)
- LRPPRC (leucine rich pentatricopeptide repeat containing)
- MCL1 (MCL1 apoptosis regulator, BCL2 family member)
- UBASH3B (ubiquitin associated and SH3 domain containing B)
- PEAK1 (pseudopodium enriched atypical kinase 1)

Decreased expression (100):
- GAPDH (glyceraldehyde-3-phosphate dehydrogenase)
- FTL (ferritin light chain)
- TMSB10 (thymosin beta 10)
- RPS6 (ribosomal protein S6)
- VIM (vimentin)
- AKAP12 (A-kinase anchoring protein 12)
- NDRG1 (N-myc downstream regulated 1)
- RPS19 (ribosomal protein S19)
- IGFBP3 (insulin like growth factor binding protein 3)
- SERPINE1 (serpin family E member 1)
- PTMA (prothymosin alpha)
- IGFBP4 (insulin like growth factor binding protein 4)
- RPLP1 (ribosomal protein lateral stalk subunit P1)
- MT2A (metallothionein 2A)
- FTH1 (ferritin heavy chain 1)
- HSP90B1 (heat shock protein 90 beta family member 1)
- CA12 (carbonic anhydrase 12)
- PDE4D (phosphodiesterase 4D)
- ANXA2 (annexin A2)
- BASP1 (brain abundant membrane attached signal protein 1)
- HSP90AB1 (heat shock protein 90 alpha family class B member 1)
- ERO1A (endoplasmic reticulum oxidoreductase 1 alpha)
- RPL23 (ribosomal protein L23)
- RPS16 (ribosomal protein S16)
- STC1 (stanniocalcin 1)
- ACTG1 (actin gamma 1)
- USP3 (ubiquitin specific peptidase 3)
- EIF1 (eukaryotic translation initiation factor 1)
- RPS8 (ribosomal protein S8)
- PABPC1 (poly(A) binding protein cytoplasmic 1)
- KCTD9 (potassium channel tetramerization domain containing 9)
- S100A6 (S100 calcium binding protein A6)
- RPL19 (ribosomal protein L19)
- RPL26 (ribosomal protein L26)
- UBC (ubiquitin C)
- RPL12 (ribosomal protein L12)
- P4HB (prolyl 4-hydroxylase subunit beta)
- SPTBN1 (spectrin beta, non-erythrocytic 1)
- HMGA1 (high mobility group AT-hook 1)
- RPLP0 (ribosomal protein lateral stalk subunit P0)
- LDHA (lactate dehydrogenase A)
- RPL8 (ribosomal protein L8)
- RPL28 (ribosomal protein L28)
- RPS3 (ribosomal protein S3)
- KRT81 (keratin 81)
- FA2H (fatty acid 2-hydroxylase)
- FLNB (filamin B)
- PKM (pyruvate kinase M1/2)
- RPL37A (ribosomal protein L37a)
- RACK1 (receptor for activated C kinase 1)
- PTPRJ (protein tyrosine phosphatase receptor type J)
- RPS27A (ribosomal protein S27a)
- S100A10 (S100 calcium binding protein A10)
- HSPD1 (heat shock protein family D (Hsp60) member 1)
- PFN1 (profilin 1)
- EIF4A1 (eukaryotic translation initiation factor 4A1)
- TKT (transketolase)
- RPS13 (ribosomal protein S13)
- TBC1D8 (TBC1 domain family member 8)
- RPL13A (ribosomal protein L13a)
- AUTS2 (activator of transcription and developmental regulator AUTS2)
- RPLP2 (ribosomal protein lateral stalk subunit P2)
- MT1X (metallothionein 1X)
- PHLDB2 (pleckstrin homology like domain family B member 2)
- RPS12 (ribosomal protein S12)
- GOLGA4 (golgin A4)
- HELZ (helicase with zinc finger)
- RPS5 (ribosomal protein S5)
- MYO1E (myosin IE)
- TPT1 (tumor protein, translationally-controlled 1)
- RPL18 (ribosomal protein L18)
- DSTN (destrin, actin depolymerizing factor)
- LOC112694756 (uncharaterized LOC112694756)
- KRT7 (keratin 7)
- HIP1 (huntingtin interacting protein 1)
- RPS14 (ribosomal protein S14)
- RPS23 (ribosomal protein S23)
- BHLHE40 (basic helix-loop-helix family member e40)
- RPS17 (ribosomal protein S17)
- RPL11 (ribosomal protein L11)
- EEF2 (eukaryotic translation elongation factor 2)
- ACBD3 (acyl-CoA binding domain containing 3)
- RPS2 (ribosomal protein S2)
- RPL31 (ribosomal protein L31)
- FNDC3B (fibronectin type III domain containing 3B)
- RRBP1 (ribosome binding protein 1)
- RPS4X (ribosomal protein S4 X-linked)
- HILPDA (hypoxia inducible lipid droplet associated)
- PCBP2 (poly(rC) binding protein 2)
- TANC2 (tetratricopeptide repeat, ankyrin repeat and coiled-coil containing 2)
- RPL35A (ribosomal protein L35a)
- RPL32 (ribosomal protein L32)
- CD55 (CD55 molecule (Cromer blood group))
- EPAS1 (endothelial PAS domain protein 1)
- RPS29 (ribosomal protein S29)
- UACA (uveal autoantigen with coiled-coil domains and ankyrin repeats)
- WASF2 (WASP family member 2)
- RPS27 (ribosomal protein S27)
- RPS11 (ribosomal protein S11)
- RPL7A (ribosomal protein L7a)
